Organism: Homo sapiens
Source: Enrichr library LINCS L1000 Chem Pert
Set type: genes differentially expressed after treatment with a drug or compound
Resource: https://clue.io/

Up-regulated or higher (6):
CRIP1, FIS1, POLG2, TXNDC9, VCAM1, WT1

Down-regulated or lower (5):
CLDN10, EGR1, SERPINA5, TF, ZNF586

Set: LJP009 A549 24H-KIN001-269-3.33
